# BRAF knockdown 96h MCF7

Organism: Homo sapiens
Source: Enrichr library L1000 Kinase and GPCR Perturbations
Set type: genes differentially expressed after knockdown, knockout, mutation or overexpression of the named gene
Resource: https://clue.io/

Up-regulated or higher (300):
FOXD3, CMA1, OR2C1, E2F2, ZFP2, LY6G6E, MTMR10, LCOR, GPR157, KIF16B, LLPH, L3MBTL1, STAMBPL1, SHH, RREB1, GH2, NRAP, MYH15, MC3R, SPICE1, SPTLC3, ABL2, MORC1, TAS2R4, NCOA2,
BMP8B, ADAMTS20, BEAN1, RARS2, COQ8B, TRAFD1, CACNA1E, BPY2, B3GALT5, KDM4A, PMS2P4, NEURL1, MTM1, AMELX, SIRT4, DCAF13, DKFZP434C153, ZNF208, KRTAP9-9, PCDH11Y, PHF24, IFT54, OSGIN2, GSC2, CACNA1G,
RBMXL2, PCNX2, HOXB8, UCP3, RPS2P45, ZBTB3, RBM26, ETAA1, KRTAP2-4, ARL15, ZNF254, MYO7B, HEPH, WNT6, PTPN21, LYPLA2P1, CYSLTR1, TEX41, AP4E1, KIF25-AS1, RBMY2FP, PRO2964, DRD3, INTS15, PEX16,
FSCN2, DNAJC28, PAX8, EPHA3, TRADD, ZNF440, DNM2, PCDHB17P, ZNF79, ZNF471, MAGEB3, HEXA-AS1, HES2, RNF6, POU6F2, OR2F1, TNP2, SBNO1, LOC100507164, RALGDS, YTHDF3, GARNL3, GNRH1, AMBRA1, PIWIL1,
SLCO5A1, ZXDB, LUZP1, OLFML1, ZNF335, CDC14A, RGS12, TSBP1, GPR50, ITSN1, EPM2A, HCRT, ABHD6, RFPL3S, IFNA1, BAIAP2L2, TRPC6, ZNF180, OPRK1, TRDN, PRDM10, PKD2L2, SLC25A42, CHRNB4, GRIN2C,
ZBED4, ADRA1D, SPAM1, CASS4, FAM224A, LPCAT3, ZBTB17, SYCP1, AGTR2, KPNA5, KLRA1P, GCM1, DEXI, SNTB2, NDUFAF5, LOC100287483, OR1A2, TNFSF11, FBXO42, NOX3, POU2F3, RPS28, MTRF1L, USP22, CTIF,
SLC67A2, NABP1, CAMK2B, CEP104, MICOS10P1, KNL1, LATS1, POU3F3, STEEP1, PSORS1C1, MLNR, ZNF613, HRH4, TP53AIP1, MSH4, FAM53C, SLC25A30, PLEKHG3, KCNJ9, SLC12A4, SMAD5-AS1, PNPLA3, GPATCH4, RAB9BP1, GRM7,
CLN8, ZNF41, SDC1, ZBTB33, UBE2Z, VPS16, NPY2R, RAB40A, ZNF549, CRYBG2, ERAP2, CFAP74, MTNR1A, DBT, DIAPH2-AS1, RPL5, PIP4K2B, ARID4B, RCVRN, AKIRIN2-AS1, ASCL2, BLZF1, SPAG11A, ZNF460, CNOT4,
ELF4, RPL13A, VENTXP1, TRPC5, GNAT3, VCPIP1, MTMR7, OR7E19P, NTN1, HTT, GNRHR, RBM34, GLRA1, ESRRB, MYL9, MADD, KRT12, CEP164, FIG4, PAPOLG, PRKN, LGALS13, EPHA5, ADAM5, PIAS2,
PDS5B, UBR4, ZNF749, PCLO, CYP2U1, DTNB, ZNF132, CFAP68, HERC4, TTC22, OR2B2, IQCE, LRIT1, GFRA2, CAPN11, NPHP1, GPATCH3, ROCK1, WBP4, HTR1B, ALPI, ZNF235, FOXN3-AS2, TBX1, PLA2R1,
NPVF, ADAM22, UBXN1, ZNF225, FOXD2, ASB1, EDA, CUL9, SCN4A, LOC729799, CERK, CLP1, CYLC2, LINC00837, SLC4A10, HCN4, ZNF442, SOS2, NOP14-AS1, ADARB1, CA7, CCDC57, MUL1, HR44, BTBD7,
TRMT9B, UBQLN3, C3orf36, ADAM18, TRPC3, ZNF343, IFT74, UNC5C, PDE12, CASQ1, TRMT44, FAM135A, MXD4, FLJ11292, ZNF770, ZNF407, RPLP2, NAG18, TLL2, BTBD18, THPO, IFNA6, CRHR2, HOXA6, CDKN2A-AS1

Down-regulated or lower (300):
IFT56, EIF2B2, CYP2F1, YIF1B, RRP9, CYP2A13, RUNX1, PRAMEF12, RAE1, MRPS16, NAGLU, DMC1, ROS1, NEMP1, KCNQ1DN, PRR3, PTGES3, GCDH, NCAPH2, PDLIM5, CDKN2D, PNP, MRPS18B, S100A13, MUTYH,
CENPN, RPL41, NOAZFP, ERCC1, RUSF1, RPL32, RAD51B, YIF1A, WDR5B, GALK2, RND2, CD101, F11, GGA3, OR3A2, RASGRF1, RPL24, ATAT1, RAB8A, KCNA2, NCKIPSD, G3BP1, NOCT, DDX18, URB1,
IMPG2, DPF1, EYA3, GPN3, SLC24A1, KCNJ5, RPL21, HTR5A, HRH2, MYL7, NRF1, RIBC2, TUB, SLC39A9, CYP2B6, POMT2, GABRR2, PRORP, CDC25C, FMNL1, POLR2C, SIRT5, HCG4B, TBC1D29P, FBXW10B,
MEIS3P1, FAM66D, NFKBIA, LAIR1, ATAD3A, DPH5, GUCA1B, HEMK1, MTNR1B, RCE1, THTPA, PEX3, BUB1, CENPI, SLC22A13, LOC441601, UTP25, CCDC33, RDH8, L2HGDH, HNF4A, ADAM20, GPR31, DOC2A, RFC1,
ZIC4, DNAH6, SMC2, FURIN, NEU3, KCNIP2, APBB1, MPHOSPH9, INHBC, MATN1, ABHD10, HNRNPA3, PPIA, CLDN11, LRRC23, ARL4D, HFE, RPS4X, RAD51, ANXA7, OR5I1, ZCCHC4, ABRAXAS2, SACK1E, FLJ11710,
SF3A1, WSCD2, ABI2, ICE2, VDAC1, LOC79999, NUDT7, SLC33A1, DNAI2, SSX7, CA5A, RPS24, MIF, LINC00652, RPLP0, RHO, SEC23IP, RARA, POFUT2, TIMM9, LIMD1, IFT81, IPO9, NAGA, KCNJ14,
LTB4R, ZNF324B, DCLK2, PARVB, AKIP1, PARP2, PGRMC1, VPS53, SLC35A2, KIF18B, MRPL3, DNAI1, VENTX, SARDH, RPS10, SEC14L4, MDC1, B4GALT7, SEMA6B, EEF2KMT, PSME3, EMILIN2, MASP1, RIPPLY3, IQSEC2,
CRLF3, SLC28A2, HLA-DOA, PNMA3, WTAP, NARS2, FARS2, NEK2, CSDC2, FOXP3, CCZ1, RANBP1, NKX2-5, RPL30, DRC3, CNTN2, POLR2D, INPP5B, ATAD5, SOX2, EXO1, FUT5, SIGLEC7, NEIL3, GET1,
NPPA, MYOG, TADA2A, RPS18, ZBBX, KIF15, EEF1A1, RECQL5, RSPH14, GTPBP8, CGREF1, NKX6-1, PDS5A, NCBP1, GMPPB, SLC31A1, RPL8, RPL7A, FGF16, GOSR2, POLR3D, KAT8, MCFD2, CWF19L1, HDAC6,
ARL3, UBE2NL, HAUS5, SIRT3, PUF60, RPS15, TEX13B, C14ORF56, ARHGAP1, WDR11, TBX6, MYOD1, MMP27, ZNF696, IL21, PSME2, KNTC1, RPL19, HECW1, IFNA14, SCTR, DIAPH1, RECQL4, STMN1, GSTK1,
PCDHGA1, PCNA, HOXB3, RPN1, ADORA1, ABCE1, BTN1A1, ARMC6, RRH, MYBPC3, C11orf16, NUP85, U2AF2, PSIP1, FAM86C1P, CHRNB3, CCHCR1, RPL23A, PIK3R4, OSM, EIF2B3, KSR1, HYDIN, LPGAT1, INTS14,
NR6A1, POLR2I, RPLP1, MYCBP, PLCB2, COA1, NUP37, AVPR2, INE1, CLTC, OR1F2P, POP4, SCAND2P, NUP43, PDIA2, TUBA1C, YME1L1, NSL1, GNPTAB, TNK2, STMN2, LOC100506469, OSGEPL1, GLP1R, TMED10
